Organism: Homo sapiens
Source: Enrichr library LINCS L1000 Chem Pert Consensus Sigs
Set type: genes differentially expressed after treatment with a drug or compound
Resource: https://maayanlab.cloud/sigcom-lincs/#/Download

Up-regulated or higher (247):
ABCC4, ACAT2, ACSL1, ADAM12, ADCY9, ALB, AQP3, ARID4B, ARL5A, ATG101, ATP5MG, ATP6V0B, AZGP1, BARD1, BCAM, BCHE, BGN, BID, BUB3, C1GALT1C1, CAMP, CAST, CBFB, CD38, CD40,
CD46, CD52, CDK17, CDR2, CENPU, CFB, CFH, CKAP2, CKS2, CLC, CMC2, CNN3, COL10A1, COL11A1, CRIP2, CST6, CTTN, CXCL14, CXCL8, DCK, DDAH1, DDX42, DEPTOR, DNM1L, DPEP1,
DPP4, DPP8, DYNC1LI1, E2F3, EFEMP2, EIF5B, F2R, FABP1, FABP4, FAM111A, FANCI, FAP, FBP1, FCER1A, FCGR2A, FGFR3, FIS1, FKBP11, FOXO1, GATA3, GDF15, GINS2, GLS, GNG11, GOLGA8A,
GREM1, HAUS3, HBB, HDGFL3, HJURP, HMGB1, HOXC10, HOXC6, HOXD1, HPD, ID1, IDH2, IDI1, IFI6, IFIT1, IFITM1, IFITM2, IGFBP2, IGFBP5, IL16, IL7R, IMP3, IMP4, INHBA, INPP4A,
IPO13, IRF9, ISG15, ITGA4, ITIH3, KCNS3, KIF14, KIF20A, KLRB1, KRT20, KRT23, LAP3, LIMS1, LIPT1, LMNB1, LOX, LRRC15, LSM6, LSM8, LY6E, LYPD1, MAD2L1, MAGEA3, MAGEA6, MAPK13,
MDFIC, MDK, MED28, MFAP3L, MGAT2, MICB, MICU2, MINPP1, MRFAP1L1, MRPL16, MRPL49, MT1M, MX1, MYBL1, MYH10, NAT1, NCAPD3, NCAPG, NNMT, NOX4, NQO1, NR2F2, NRGN, NUP85, NXN,
OAS3, ORC6, OSBPL8, P3H4, PASK, PBK, PDGFC, PDPK1, PF4, PHTF2, PIEZO1, PIMREG, PLEKHF2, POLE, POLR3K, PPP1CA, PRKACB, PRKAR2B, PROS1, PTS, PXMP2, QPCT, RARA, RARRES2, RBM4,
REV1, RPS27L, RRS1, RSAD2, RUFY2, SC5D, SCUBE2, SEMA3C, SERPINA7, SERPINE2, SERPINH1, SHROOM2, SLC12A8, SLC25A15, SLC30A1, SLC35D1, SLCO3A1, SMAD1, SMC1A, SNTB2, SOCS2, SRSF3, SSBP2, ST6GAL1, STARD7,
STIMATE, SULF1, TACC3, TARBP1, TBC1D4, TDO2, TFPI2, TGFBRAP1, THAP11, THBS1, THBS2, TIMM8B, TK1, TMEM106C, TMEM126B, TMEM131, TMEM14B, TMEM177, TMEM223, TMEM243, TMSB15A, TMT1A, TOP2A, TOR1A, TRAF5,
TRIB2, TRIM14, TRIM22, TRPS1, TSNAX, TXNDC9, UBE2C, UNC50, USP1, USP10, UXS1, VCAM1, WIPF2, YKT6, ZCCHC14, ZNF134, ZNF329, ZNF544, ZNF551, ZNF586, ZNF587, ZSCAN16

Down-regulated or lower (245):
SERPINB3 HPCAL1 MYBPC1 RNF167 WFDC1 PRUNE2 SELE ADGRG2 ATP1A1 MAOB GPM6A C2CD5 DRC9 ACKR3 PHKA1 TM4SF1 HAS2 NCF2 STAB1 ANXA10 PFKP SMPDL3A KYNU DENND2D IRS2
NAV2 PER2 MAF DDX3Y PEG3 KRT17 KDM5D ADRB2 ANK2 INHBB ACTG2 GPM6B ALDH1A2 SERPINB5 SCD5 PNMA2 ABCG1 VWF SLC7A11 GLUL MBP NDRG1 ETV5 FLNA VAT1
SPINK5 TCEAL2 ASPH CYP26B1 HLX NRN1 MCTP1 TSPAN8 GSTA4 DLD CSF1R EHBP1 EIF1AY MYL4 ATP2B4 KRT1 S100P CTSE LYN GABRP CTSG ZEB2 NEBL DUOX1 FABP7
STX1A RGS5 LTF LARP6 COXFA4L2 PGC SPARCL1 F3 LAMB3 RBM47 GRB10 FMOD MYH11 MMP7 PLPP3 IFI27 TFF2 NRCAM PDZRN3 PDLIM4 AKR1C2 PODXL MEIS1 TNFAIP2 LAMC2
CX3CR1 STC1 LPXN WWTR1 SNAI2 TMEM47 CAPN6 DMD DES SLC35G2 FCGBP KRT6B TSC22D1 TNFRSF1B IGSF3 MAP7 JAG1 CLTB TMPRSS11D PNMA1 PRDX1 KLK13 CANX LMOD1 ATP8B4
PCP4 KCND3 FABP5 CLIC4 SPRR1B ABCG2 AKR1B10 SCN3A KRT16 NEFM WSB2 AHCYL1 SERPINB1 BMP2 PKP1 TLR4 CLDN10 NRIP3 KRT14 ACTC1 HSPB8 RNASE2 IARS2 THBD TCN1
AHCYL2 ATP1A2 SRC AKAP12 AHI1 BCL6 VLDLR CHRDL1 SAT1 CHAC1 KRT5 STC2 RIOK3 ENPP2 EMP1 EDNRB BEX1 CXCL3 CALML3 MSX1 ABCC5 MSN SLC22A3 INSR IDS
KRT6A MTMR11 ASNS DSP NRP1 RPS4Y1 EFNB2 RNASET2 SYBU PKP2 PLVAP PTHLH TARP IL1RN SLC2A3 APOLD1 PRNP PI3 BHLHE41 MUC1 PTN KLK10 TIAM1 SPRR3 SPATS2L
SPRY2 DPYSL2 TNIP1 SLCO2A1 SELENOP ALDOC INAVA GBP1 BACE2 BLVRB HGF GJA1 PRSS3 AHNAK2 CCNB1IP1 TCTN2 P2RY14 SORBS1 COLGALT2 GM2A SERPINB2 VNN1 TCFL5 FAM107A LMO4
CDH1 PDE4DIP RIPK4 CD36 KLF4 CSTA BCL2 SV2B KCNK1 SOX9 CFD MCF2L ATF3 S100A7 IGFBP6 OPHN1 TRAF3IP2 CD99 ADAM28 COL15A1

Gene list: Tetrachloroethylene
